Gene set: BRD-A45498368_WYE-125132_BT20_3_h_0.12_um
Species: Homo sapiens
Database: Harmonizome dataset LINCS L1000 CMAP Signatures of Differentially Expressed Genes for Small Molecules
Set type: small molecule perturbation
Association: gene-small molecule associations by differential expression of gene following small molecule perturbation
Measurement: gene expression by L1000 assay

Increased expression (25):
TKTL1, USP9X, KRT18, CRYBG1, SRSF6, EGR1, CAST, MAGEA3, EIF2S3, CRIP1, ADD3, ADH1B, MLF1, GAS1, PIP, SORD, GRB7, 1060P11.3, CFD, IGFBP2, TGFBR2, PXDN, NPIPB3, CDKN1B, KCTD12

Decreased expression (20):
- ANPEP (alanyl aminopeptidase, membrane)
- C1orf116 (chromosome 1 open reading frame 116)
- CA1 (carbonic anhydrase 1)
- CADM1 (cell adhesion molecule 1)
- CHI3L1 (chitinase 3 like 1)
- COL1A2 (collagen type I alpha 2 chain)
- CXCL8 (C-X-C motif chemokine ligand 8)
- EPHX1 (epoxide hydrolase 1)
- FAM30A (family with sequence similarity 30 member A)
- HBD (hemoglobin subunit delta)
- HOXA10 (homeobox A10)
- JMJD6 (jumonji domain containing 6, arginine demethylase and lysine hydroxylase)
- MMP9 (matrix metallopeptidase 9)
- NPTX2 (neuronal pentraxin 2)
- PPBP (pro-platelet basic protein)
- RBP1 (retinol binding protein 1)
- S100A9 (S100 calcium binding protein A9)
- SDC2 (syndecan 2)
- SPP1 (secreted phosphoprotein 1)
- TMEM45A (transmembrane protein 45A)
